Compound: fursultiamine
Species: Homo sapiens
Database: DSigDB
Evidence: expression signature from Connectivity Map microarrays

Down in HL60 cells (6):
CLIC4, COPA, GNA13, GNS, STX16, WDR1

Up in HL60 cells (4):
LINC00273 RPL27A RPL37A RPS11
